Gene list: BD-66-TZ80_0.01uM
Species: Homo sapiens
Database: Harmonizome dataset NIBR DRUG-seq U2OS MoA Box Gene Expression Profiles
Description: Dose=0.01uM, Bicalutamide, Androgen Receptor Antagonists targeting AR, CYP27A1 (Novartis, 2375)
Link: https://pubchem.ncbi.nlm.nih.gov/compound/2375
Set type: drug perturbation
Association: gene-drug perturbation associations by differential expression of gene following drug perturbation
Measurement: gene expression by RNA-seq

Increased expression (2):
UBC, CDC20

Decreased expression (9):
- ORC4 (origin recognition complex subunit 4)
- CDKN2C (cyclin dependent kinase inhibitor 2C)
- WDR91 (WD repeat domain 91)
- YBX1 (Y-box binding protein 1)
- YES1 (YES proto-oncogene 1, Src family tyrosine kinase)
- TAF1C (TATA-box binding protein associated factor, RNA polymerase I subunit C)
- BCL11B (BCL11 transcription factor B)
- MAP3K11 (mitogen-activated protein kinase kinase kinase 11)
- LRRC37B (leucine rich repeat containing 37B)
